Organism: Homo sapiens
Source: Harmonizome dataset NIBR DRUG-seq U2OS MoA Box Gene Expression Profiles
Set type: drug perturbation
Association: gene-drug perturbation associations by differential expression of gene following drug perturbation
Measurement: gene expression by RNA-seq

Increased expression (15):
RPL37, TMSB10, RPS29, RPLP2, ATP5F1E, MRPL52, RPS21, POLR2L, RPL35, C19orf33, UQCR10, SSR4, RPL39, RPL31, ROMO1

Decreased expression (10):
- RPL11 (ribosomal protein L11)
- NFKBIA (NFKB inhibitor alpha)
- LRRC37B (leucine rich repeat containing 37B)
- RXYLT1 (ribitol xylosyltransferase 1)
- MYL6 (myosin light chain 6)
- RBPJ (recombination signal binding protein for immunoglobulin kappa J region)
- UBAP2 (ubiquitin associated protein 2)
- IFNGR1 (interferon gamma receptor 1)
- ALDH9A1 (aldehyde dehydrogenase 9 family member A1)
- METTL9 (methyltransferase 9, His-X-His N1(pi)-histidine)

Set: BA-60-DK24_1uM
Dose=1uM, 4-[8-(3-fluorophenyl)-1,7-naphthyridin-6-yl]cyclohexane-1-carboxylic Acid, Phosphodiesterase IV Inhibitors targeting PDE4D (Novartis, 9924539)
Link: https://pubchem.ncbi.nlm.nih.gov/compound/9924539
